Gene list: Chlamydia trachomatis_human_A2EN (Human endocervical epithelial) cells_GSE54336_microbe:268
Species: Homo sapiens
Database: Enrichr library Microbe Perturbations from GEO
Study: GSE54336
Set type: genes differentially expressed after infection
Resource: http://www.ncbi.nlm.nih.gov/geo/

Up-regulated or higher (385):
TSC22D3 MPP3 HSPBAP1 FYB1 CD2AP ADAMTS3 GOLGA6L5P KIF13A LRRC37A3 NUAK2 ZBTB1 CYSLTR1 PPFIBP2 MMRN2 LOC100127972 TRIM5 RAP1GAP2 ANKRD10 TUBA1A OASL AKAP3 TNFSF10 BEX4 KLHL28 MCHR1
GRB7 CYP4F3 RTP4 RPS6KA5 IL1RN CDK12 ZFYVE26 GABRE EXT1 FZD7 GK2 AUH MAP3K8 E2F8 PALMD RNASE2 PLEKHM1 RBL1 CDKN1B APOBEC3B ATP4A TNFAIP3 LYPD3 BTG1 KRT13
RB1CC1 MFSD6 CALML5 MTNR1B HERC4 TCP10L3 CLEC2D AMOT ZNF573 DNAJB4 PRPH2 FANCG CLEC2B CEMIP TNFAIP8 MMD IL22RA1 HDAC9 MSC FRK UNKL RRAD MAST4 DOK5 HDAC5
KDM4D RIGI ANKRA2 TLR2 ZNF623 CEP135 CXCL10 RBM47 GUSBP3 MAP3K4 TTC33 ACP3 SP140 PCMTD2 HEY1 CCN3 CDADC1 RALGPS1 TMEM140 RETREG1 SMPDL3A NR4A2 TCF7L2 APOL1 MS4A4A
DRD1 HECA PLAC4 CR2 SFTPD CTSK TMEM255A IRF1 KRTAP1-3 TNFSF15 IL36G COQ8B RHOH ABI1 CCDC28A ZBTB43 ZSWIM1 CXCL9 TRIM58 FGD2 BHLHE41 CXCL8 CPEB1 LOC100506076 UGT2A3
GULP1 REEP4 ZBED8 IL6 GBP2 BMP2 ZNF177 GABARAPL3 TBC1D3H ELOCP28 NR1D2 RBMS3 ANKH SLC38A2 GABARAPL1 S100PBP BEAN1 YPEL5 WSB1 RNF19B RESF1 MAOB CBR3 ANKRD12 FZD10
FMO6P LOC100272216 HOXA5 CYP24A1 MMP28 ZNF217 NCAM2 OR1E2 FN3K BTBD8 COQ8A SREK1 CENPQ TMOD3 SUSD6 MIA2 IFNB1 ADAMTS9 HMOX1 VNN1 SARAF ZNF571 RSAD2 IL6R CXCL2
ANP32A-IT1 ZNF750 NFKBIA C3orf52 DNAJB14 DAPP1 MXI1 SYNE3 TUT7 XRCC2 MTUS1 ARID5B PROC GPRASP3 VGLL3 CLCA4 THEMIS2 PLSCR4 ITPR1 NME8 NAIP SAMSN1 LBH TBC1D15 ATG14
IL17B TTK HOXD12 KCNB1 ATXN1 MARF1 HRC PPY2P PIK3CA IFIT1 EFNA1 INAVA WDR5B DACT1 PDCD4 ZNF493 FRAT1 FILIP1L GNA14 OXR1 ZMIZ1 NPAP1 SLC35E2B RNF128 DRD4
HLA-DQB2 SCT PDE11A ZNF204P ATF2 CAMTA1 HMGB2 HCAR3 GGTLC2 TTBK2 PHF3 ZNF83 IL10RA CD2 TOB1 CKAP2 PNRC1 CPA2 B3GALT1 TNKS2 SERPINF2 TRDV3 RUBCNL CENPF BSDC1
INHBA PMAIP1 ATP8B1 CLDN4 FSCN3 IL15 KCNK2 KHDC4 MYL1 OGFRL1 MAF ELOVL4 CRISP2 CYP11A1 TACC2 XIST IFI44 TBC1D8 MYH7B SLC14A2 IFIT3 HLA-DOB SYNE2 PLAG1 TESK2
KIF16B RCBTB1 CENPC PAN2 CARD8 GATA6 ERG COX20 DIP2A IRF2 HERC5 HESX1 CEP295 LOC101927770 BIRC3 PIKFYVE SMA4 TNRC6B RHOBTB1 GAREM1 ZNF253 ARMCX1 DSG3 CCDC121 ATF3
BAZ2B GARRE1 KIF21B CH25H FRAT2 KRCC1 TRANK1 MINPP1 ZNF214 CLDN1 DUSP10 NEAT1 TEP1 DHRS3 RBM4B LHPP MTMR11 TBC1D9 SLC17A3 BFSP1 WASF1 KRT15 TGIF1 ZC3H12A ETAA1
PIM1 GCC2 WDR19 CCL20 GOLPH3L DSC2 STXBP3 GCLC ZNF137P DNAJB9 PCF11 ST3GAL6 NAV2 RNF38 LOC100130331 KAT2B CXCL11 CLCN6 C14orf132 SIRT1 RP2 GADD45A HBP1 BACH2 TPM3
FAM3C GRIK4 ELF3 DAAM1 HEG1 CD69 HCRTR2 OR10H2 WHAMMP3 CLEC4A SLC22A13 HPGD ZBTB10 SERINC1 CPOX HSPB8 KIT KLHL24 SRD5A3 TP53TG3B GMCL1 IFIT2 HOXC8 TESPA1 PID1
RGS17 GDPD3 RGCC ID2 HSD17B2 C1RL TLR1 ULK1 CXCL1 HSD17B6

Down-regulated or lower (215):
IL36R, NFIX, GALR1, MDFI, FCGR3A, PDLIM2, CHI3L2, ZNF556, TMPRSS6, PRR5, PGCKA1, APLP1, SRD5A2, SLC22A2, STC2, SLITRK2, CORO7, GNA13, DKC1, EXOSC4, CDH12, HOXB1, RNF121, TPSB2, LFNG,
PLA2G2E, ARHGEF26, KCNH4, OXT, PALM2AKAP2, FOXL1, IL20RA, ERVMER34-1, TNNC2, POLR1F, CACNA1B, SNORA21, ARHGEF1, ZNF787, TNFSF14, CPB1, DNAJC2, SPRR2C, CNIH3, DEFB126, FBXO40, RNF126, RAB20, HHAT, DDN,
NTN3, MAGEC2, HS3ST3A1, TYR, CARD9, CCN2, CRYBA4, FLJ13224, CCDC71, RYR2, POLR1E, URB2, TAGLN, DPF1, DLK1, IFT140, TBX4, F13B, WNT11, KLK8, COPG2IT1, NOP2, ANGPTL4, RAX, RRP9,
CBLIF, IGFBP2, RASGRP1, EPB41L4A-AS2, UNC93B1, PPP1R3C, CRYBB2, FGF5, PALS2, SLC29A2, LY6D, ZNF593, SLC47A1, C1QTNF3, SMTN, ATXN3L, SLC26A10P, CRX, BATF3, TESMIN, GPR22, SLC2A10, DDX43, VEGFC, ELSPBP1,
KLHDC8A, ANKRD7, IFNA5, CCND1, SELE, PDYN, TMEM120B, QPCTL, FAM216A, CNTN2, POLR3K, PNLIP, MYO3A, POPDC2, PWP2, TLR8, CKM, E2F2, UCN, SLC16A3, KLK15, ZCWPW2, HSF4, KCNK3, CHST11,
CEACAM8, CRYGC, NRGN, UCK2, BYSL, SIGLEC9, LRIT1, CYP7B1, POF1B, MGP, BCL2L1, CD79A, DUSP4, H2BC15, KITLG, EHD1, ZNF668, RRS1, CNPY4, P2RY2, IZUMO4, THAP4, PLEC, H2BC13, HCRT,
RNFT1, MYBPC3, IGKV1D-8, MATN1, HAND2-AS1, UBIAD1, GPRC5B, NOL6, RYR3, DMRT1, CYP39A1, FSCN2, LHX6, CDX2, L1TD1, ADAMTSL3, DUSP2, FJX1, SLC1A2, MAP6D1, NEU2, PES1, SERPINA7, PYY2, RPAIN,
GAMT, CCDC86, GPR20, NOP56, LOC441259, ECM2, MTA2, TMEM40, DUX4L7, RHOB, JMJD4, RASSF8, FCGBP, WT1-AS, POP1, SNHG17, CUX2, FAM86B1, PDE6A, LOC100293553, LOC51145, MAT2A, IL12A, ADAM3B, SLC10A2,
AMPD2, BDNF, BAALC, ESPN, FOXB1, BCAS1, SOCS7, MAST1, PDC, NHERF2, MRTO4, KIR2DS4, EHMT1, PUM3, LOC100507630
